AC124789.1-ASO_G0260833_06-DEGs (part 1 of 3)
Homo sapiens, Enrichr library FANTOM6 lncRNA KD DEGs

Set type: genes differentially expressed after knockdown, knockout, mutation or overexpression of the named gene
Resource: https://fantom.gsc.riken.jp/6/

Up-regulated or higher (2773):
A1BG-AS1, A2M, AAMP, AASDHPPT, AASS, ABCB4, ABCB9, ABCD1, ABCE1, ABCF3, ABCG2, ABHD13, ABHD14A-ACY1, ABHD17B, ABHD4, ABL2, ABRAXAS1, ABTB1, ACAP1, ACBD4, ACBD5, ACER2, ACOT2, ACP5, ACTMAP,
ACTN1-DT, ACVR2A, ACVR2B, ACVR2B-AS1, ACY1, ADAM8, ADAMTS4, ADAMTS5, ADAMTS9-AS2, ADAMTSL4, ADAMTSL4-AS1, ADAMTSL5, ADAP1, ADAP2, ADCK5, ADD3-AS1, ADGRE2, ADGRE5, ADGRF3, ADGRL2, ADH5, ADORA2A, ADPRHL1, ADPRM, ADRA1D,
ADRB2, ADSS1, AEN, AFG2B, AFTPH, AGA, AGAP3, AGBL3, AGO4, AGPAT1, AGT, AGTRAP, AHI1-DT, AHR, AHSA1, AHSA2P, AIP, AIRIM, AK3, AK6, AKAP12, AKAP8L, AKIRIN1, AKIRIN2, ALDH3B1,
ALDH9A1, ALDOC, ALG1, ALG2, ALKBH1, ALKBH2, ALKBH7, ALOX12-AS1, ALX1, AMACR, AMIGO2, AMMECR1L, AMOTL2, AMZ2, AMZ2P1, ANAPC13, ANKDD1A, ANKLE1, ANKRA2, ANKRD13C-DT, ANKRD16, ANKRD35, ANKRD37, ANKRD42-DT, ANKRD46,
ANKRD53, ANKRD65, AP1AR, AP3M2, AP5M1, AP5Z1, APBA3, APBB3, APEX1, APLP1, APOBEC3C, APOBEC3D, APOBEC3F, APOBEC3G, APOC1, APOD, APOE, APTR, AQP1, AQP11, ARF4-AS1, ARF5, ARGLU1, ARHGAP31-AS1, ARHGEF15,
ARHGEF19, ARHGEF37, ARL14EP, ARL5B, ARMC12, ARMC5, ARMCX1, ARMCX3, ARMCX4, ARMCX6, ARPP19, ARRB2, ARRDC1-AS1, ARRDC2, ARRDC3, ART5, ARTN, ARVCF, ASB13, ASH1L-AS1, ASPHD1, ASPN, ATAD1, ATAT1, ATE1OSP,
ATF3, ATF4, ATG101, ATG14, ATG2A, ATG2B, ATG3, ATG4D, ATL2, ATMIN, ATOSA, ATOSB, ATP10D, ATP13A1, ATP2B1-AS1, ATP5IF1, ATP6AP1, ATP6V0B, ATP6V0C, ATP6V1B2, ATP6V1C1, ATP6V1F, ATP6V1G1, ATP6V1G2, ATP6V1G2-DDX39B,
ATXN2-AS, ATXN7L2, ATXN7L3, ATXN7L3B, AVPI1, AZI2, AZIN2, B3GALT6, B3GAT3, B3GNT8, B3GNT9, BAG1, BAIAP2-DT, BAK1, BAP1, BATF2, BAZ2B-AS1, BBC3, BBS10, BBS12, BCAM, BCDIN3D, BCL10, BCL2L11, BCL2L13,
BCL6, BDKRB1, BEST1, BET1, BEX1, BEX2, BEX4, BFSP1, BICRAL, BLOC1S2, BLOC1S4, BLTP3A, BMF, BMP2, BMP4, BNC2-AS1, BOK, BPGM, BRAP, BRAT1, BRD2, BRD8, BRIX1, BRSK1, BRWD3,
BSDC1, BSG, BTBD1, BTF3, BTG1, BTG2, BTG3, BTN2A1, BTN2A2, BTN2A3P, BUD31, BZW1, C10orf105, C12orf57, C14orf132, C14orf93, C15orf61, C17orf100, C17orf114, C17orf58, C17orf67, C18orf32, C19orf25, C1D, C1GALT1C1L,
C1orf115, C1orf52, C1orf74, C1QTNF1, C1QTNF5, C1QTNF6, C1R, C1S, C20orf96, C21orf91, C22orf46P, C3orf52, C3orf80, C5orf22, C5orf24, C6orf52, C6orf62, C8orf58, C9orf43, CA5B, CAAP1, CABP4, CABYR, CACNB1, CACYBP,
CADM4, CAHM, CALCOCO1, CALCOCO2, CAMK1, CAMK2N1, CAPN1-AS1, CAPN10-DT, CARD16, CARD6, CASP1, CASP4, CASP7, CATIP-AS1, CATSPERG, CBARP, CBX3, CBX4, CCDC117, CCDC169, CCDC169-SOHLH2, CCDC28A, CCDC47, CCDC71L, CCDC74A,
CCDC74B, CCDC86, CCHCR1, CCL26, CCNB1IP1, CCNDBP1, CCNG1, CCNG2, CCNI, CCNJ, CCNL1, CCNT1, CCNT2, CCP110, CCR10, CCT2, CCT3, CCT6A, CCT6A2P, CCT8, CD109-AS1, CD163L1, CD164, CD19, CD2AP,
CD2BP2, CD2BP2-DT, CD320, CD38, CD40, CD44-DT, CD46, CD55, CD68, CD83, CDC34, CDC37L1, CDC37L1-DT, CDC42SE1, CDIPT, CDIPTOSP, CDK13-DT, CDK5R1, CDKL3, CDKN1C, CDKN2AIP, CDKN2B, CDNF, CDPF1, CDR2L,
CEBPG, CEBPZ, CEBPZOS, CELSR2, CELSR3, CENPBD1P, CENPV, CEP76, CEP95, CERS1, CERS2, CES2, CFAP418-AS1, CFD, CFH, CFL1P1, CGAS, CGB7, CGRRF1, CHCHD10, CHCHD7, CHCT1, CHD1, CHD1-DT, CHFR-DT,
CHMP1B, CHMP5, CHMP7, CHORDC1, CHST2, CIAPIN1, CIART, CIB1, CIBAR1-DT, CIBAR2, CILK1, CILP2, CIMIP2A, CIMIP2B, CISD2, CISH, CKB, CLDN12, CLDN23, CLDN7, CLDND1, CLEC2B, CLIC2, CLIC3, CLIP3,
CLK1, CLK2, CLK4, CLN5, CLP1, CLPX, CLTA, CMAS, CMBL, CMTM3, CMTR2, CNBD2, CNFN, CNIH1, CNNM3, CNNM4, CNOT8, COA6, COA6-AS1, COA7, COL4A1, COLEC10, COMMD8, COMMD9, COMTD1,
COPRS, COQ10A, COQ10B, COQ8A, CORO1A, CORO6, COX11, COX7A2, COX7B, COXFA4, CPB2-AS1, CPE, CPEB2, CPEB2-DT, CPEB4, CPLANE2, CPM, CPOX, CRAT, CREB1, CREB3, CREBRF, CRIPT, CRNKL1, CRYAB,
CRYM, CSGALNACT2, CSKMT, CSNK2A1, CSNK2A2, CSRNP2, CTC-338M12.4, CTC1, CTCF-DT, CTDP1-DT, CTF1, CTH, CTNS, CTSF, CTSO, CTSS, CTXN1, CUL4B, CUL7, CXCL2, CXCL3, CYB5D1, CYGB, CYP1B1, CYP2S1,
CYP2U1, CYP51A1-AS1, DACT1, DACT3, DANCR, DAXX, DAZAP2, DBNDD1, DBNDD2, DBP, DBR1, DCAF12, DCAF16, DCAF8-DT, DCN, DCP2, DCUN1D2, DCXR, DDB2, DDI2, DDIT3, DDX3Y, DDX59-AS1, DDX6, DEAF1,
DEDD2, DEF6, DEPDC4, DEPDC7, DEPP1, DGKA, DGKI, DGKQ, DHFR2, DHRS1, DHRS3, DHX33, DHX38, DIABLO, DIMT1, DIRAS1, DIXDC1, DKK2, DKKL1, DLG2, DLGAP4-AS1, DLL4, DLX2, DMAC1, DMAC2,
DNAAF2, DNAI4, DNAJA1, DNAJA2, DNAJB1, DNAJB2, DNAJB4, DNAJB9, DNAJC18, DNAJC2, DNAJC22, DNAJC27, DNAJC27-AS1, DNAJC28, DNAJC3-DT, DNAJC9-AS1, DNASE1L1, DOK4, DOLK, DORIP1, DPH2, DPP7, DPT, DPY19L3-DT, DTWD1,
DTX3L, DTX4, DUSP12, DUSP3, DUSP4, DUSP5, DUSP6, DVL2, DYNLT2, DYRK1B, DYRK2, DYRK3, DYRK3-AS1, E2F6, EAF1, EAPP, ECE2, ECM2, EDA2R, EDNRB, EDRF1-DT, EEF1A2, EEF1G, EFCAB13, EFCAB13-DT,
EFHB, EFNB1, EGFL7, EGR2, EHMT2, EID2, EID2B, EID3, EIF1AD, EIF1B, EIF2A, EIF2B4, EIF2B5, EIF3B, EIF3F, EIF3J-DT, EIF3M, EIF4A1, EIF4A1P4, EIF4B, EIF4EBP3, EIF5, EIF5A2, ELL3, ELOA,
ELP5, EMC3, EML2-AS1, EMX2, ENDOG, ENKUR, ENO1-AS1, ENO2, ENO3, ENTPD1-AS1, ENTR1, ENY2, EPC1, EPC2, EPCAM-DT, EPHA2, EPHX1, EPIST, EPM2AIP1, ERAL1, ERCC6L2-AS1, EREG, ERFE, ERN1, ERRFI1,
ERVK3-1, ESD, ESF1, ESM1, ESRRA, ETF1, ETNK1, ETV3, ETV4, EVA1C, EVI2A, EVI2B, EXOC8, EXOSC5, F10, F12, F2RL2, FAAP20, FAM117A, FAM120AOS, FAM131C, FAM162A, FAM162B, FAM167A, FAM167B,
FAM171A2, FAM174A, FAM174B, FAM174C, FAM185A, FAM187B2P, FAM216A, FAM219B, FAM220A, FAM227B, FAM32A, FAM50B, FAM76B, FAM8A1, FAM91A1, FANCE, FARSA-AS1, FAS, FASTKD5, FAXDC2, FBN1-DT, FBRS, FBXL3, FBXL5, FBXO10,
FBXO11, FBXO21, FBXO22, FBXO3, FBXO30, FBXO33, FBXO44, FBXO45, FBXO6, FBXW7, FCHO1, FCRLA, FDX2, FDXACB1, FDXR, FEM1A, FEM1B, FGD4, FGF7, FHL2, FHL3, FJX1, FKBP14, FKBP1B, FKBP4,
FKRP, FLCN, FLNC, FLOT2, FLT3LG, FLVCR1, FMOD, FNDC4, FOS, FOXD1, FOXL2NB, FOXN2, FOXN3-AS1, FOXO1, FOXO4, FOXRED2, FRAT2, FRMD6-AS2, FRMD8, FRZB, FSD1, FSTL3, FTH1P10, FTSJ1, FUBP1,
FUCA1, FUNDC1, FURIN, FUZ, FXR2, FXYD1, FZD1, FZD5, FZD8, G3BP2, GABARAP, GABARAPL1, GABARAPL2, GABPB1, GADD45A, GAL3ST4, GALC, GALNT7-DT, GAMT, GAN, GARIN5B, GAS5, GAS6-DT, GASK1B, GASK1B-AS1,
GATD1-DT, GBA1, GBA1LP, GBP2, GCAWKR, GCC1, GCC2-AS1, GCHFR, GCK, GCLC, GDE1, GDF1, GDF11, GDF15, GDI1, GDNF, GDPD1, GDPGP1, GEMIN7-AS1, GET3, GFAP, GFUS, GGPS1, GGT1, GHDC,
GID8, GIGYF1, GIPC3, GIPR, GJA1, GJA3, GJC2, GJD3, GKAP1, GLA, GLCCI1, GLDN, GLI4, GLMN, GLRX2, GLT1D1, GLUD1P3, GMIP, GNA13, GNB1-DT, GNG11, GNG8, GNL3, GOLGA4-AS1, GON7,
GPAT4, GPATCH2L, GPATCH3, GPC2, GPCPD1, GPER1, GPN3, GPR146, GPR155, GPR173, GPR3, GPR37, GPR85, GPRC5A, GPX1, GPX3, GPX4, GRAMD1A, GRB2, GRIK5, GRN, GRTP1, GSK3A, GSKIP, GSPT2,
GSTM3, GSTT2, GTF2A1, GTF2H4, GTF3C4, GUCD1, GYG1, GZF1, H3-3A, HAGHL, HAS2, HBEGF, HCCS, HCG11, HCST, HDAC2, HDAC4-AS1, HDAC5, HDHD3, HDHD5, HDHD5-AS1, HDIP1, HEATR4, HEATR5B, HEATR6,
HECA, HELQ, HELZ2, HENMT1, HERC5, HERPUD2-AS1, HES1, HES7, HEXA, HEXA-AS1, HEXIM2, HEY1, HEYL, HFM1, HINFP, HINT3, HLA-A, HLA-B, HLA-C, HLA-E, HLA-F, HLA-K, HLA-L, HMGA2-AS1, HMGN4,
HNMT, HNRNPD-DT, HNRNPH2, HOMER1, HOMEZ, HOOK2, HOTAIR, HOTAIRM1, HOXA1, HOXA11-AS, HOXA4, HOXA7, HOXA9, HOXB13, HOXB2, HOXC-AS3, HOXC11, HOXC4, HOXC8, HOXC9, HPDL, HPS1, HPSE, HRCT1, HSBP1L1,
HSD11B1L, HSD17B1, HSD17B7, HSD17B7P2, HSD3B7, HSDL1, HSH2D, HSP90AA1, HSP90AB1, HSPA13, HSPA14, HSPA1B, HSPA1L, HSPA4, HSPA4L, HSPA8, HSPB2, HSPB2-C11orf52, HSPB7, HSPE1, HSPE1-MOB4, HSPH1, HTATSF1, HTR1B, HUS1,
HVCN1, HYAL3, IBA57-DT, ICAM1, ICAM4, ICAM5, ID4, IDS, IER3, IER5, IFI27L2, IFI30, IFI35, IFI44, IFI44L, IFI6, IFIH1, IFIT1, IFIT2, IFIT3, IFITM1, IFNAR1, IFNGR1, IFNGR2, IFT20,
IGFBP2, IK, IKZF5, IL11, IL12A, IL15RA, IL18R1, IL1B, IL27RA, IL36R, IL6, IL6ST-DT, IL7R, ILF3-DT, IMP4, IMPDH2, INA, ING1, ING4, INHBA, INKA2-AS1, INMT, INMT-MINDY4, INPP1, INPP5F,
INPP5K, INPPL1, INTS12, INTS13, INTS6-AS1, INTS8, IP6K2, IP6K3, IRAK2, IRF2BP2, IRF3, IRF7, IRGQ, IRX1, IRX2, IRX5, ISG15, ISG20, ISL2, ISLR, ISYNA1, ITGA7, ITGB1-DT, ITGB2-AS1, ITGB4,
ITM2B, ITPR1, ITPR1-DT, ITPRIPL2, IZUMO4, JAGN1, JMJD1C-AS1, JMY, JSRP1, JUNB, JUP, KANSL1, KANSL1-AS1, KANSL1L, KANSL2, KAT5, KATNA1, KAZALD1, KBTBD3, KBTBD6, KBTBD7, KBTBD8, KCNA3, KCND1, KCNG1,
KCNIP2, KCNJ15, KCNJ2, KCNJ2-AS1, KCNJ4, KCNJ8, KCNK15, KCNN4, KCNQ1OT1, KCTD11, KCTD12, KCTD13, KCTD14, KCTD15, KCTD2, KDELR1, KDM3A, KDM5B, KDM6B, KDM7A, KEAP1, KGD4, KHDC4, KHNYN, KIAA1755,
KIF27, KIF5A, KIFC2, KIFC3, KIN, KLC4, KLF3, KLF5, KLF9, KLHDC3, KLHDC8B, KLHL11, KLHL15, KLHL21, KLHL24, KLHL26, KLHL28, KLHL9, KMT2A, KMT2B, KMT2D, KMT5C, KRAS, KRI1, KRT18,
KRT7, KRT80, KRT81, KRT8P12, KTI12, KTN1-AS1, LACC1, LACTB2, LAGE3, LAMP1, LAMTOR3, LAPTM5, LARP4B-DT, LATS2, LBX2-AS1, LDAF1, LDB3, LENG8, LENG8-AS1, LEPROTL1, LGALS9, LGI4, LHB, LIF, LIFR-AS1,
LINC00115, LINC00173, LINC00240, LINC00243, LINC00324, LINC00449, LINC00472, LINC00570, LINC00683, LINC00839, LINC00857, LINC00863, LINC00886, LINC00910, LINC00960, LINC01003, LINC01023, LINC01089, LINC01128, LINC01271, LINC01273, LINC01490, LINC01588, LINC01619, LINC01679,
LINC01732, LINC01800, LINC01816, LINC01970, LINC02004, LINC02043, LINC02104, LINC02175, LINC02288, LINC02361, LINC02381, LINC02432, LINC02482, LINC02535, LINC02610, LINC02615, LINC02762, LINC02987, LINC03011, LINC03014, LIPJ, LIPT1, LIX1L-AS1, LMO4, LNCTAM34A,
LNROP, LOC100128966, LOC100130111, LOC100130370, LOC100134368, LOC100288175, LOC100289361, LOC100419928, LOC100505715, LOC100505915, LOC100506235, LOC100996842, LOC101927476, LOC101927702, LOC101927727, LOC101928053, LOC101928160, LOC101928198, LOC101928438, LOC101928728, LOC101929566, LOC102725254, LOC105371348, LOC105371592, LOC105371814,
LOC105371824, LOC105373383, LOC105374003, LOC105376805, LOC105378663, LOC107986898, LOC124900177, LOC124900469, LOC124901151, LOC124902718, LOC124903002, LOC124904154, LOC124905013, LOC124907880, LOC283387, LOC344065, LOC344967, LOC375196, LOC642361, LOC644656, LOC652276, LOC730098, LOC730101, LOC730183, LOC731157,
LPAR6, LPCAT2, LPIN3, LRATD2, LRFN4, LRP3, LRPPRC, LRRC2, LRRC37B, LRRC4, LRRC56, LRRC57, LRRC73, LRRC8C-DT, LRRK2, LRRTM2, LRWD1, LSM11, LTA4H, LTAP1, LTBP3, LTO1, LUC7L3, LUCAT1, LXN,
LY6S-AS1, LYAR, LYL1, LYPD1, LYPLA2, LYRM2, LYRM9, LZIC, LZTS2, MAD2L1BP, MAFF, MAFK, MAGED4, MAGEF1, MAK16, MAMDC4, MAML1, MANEA-DT, MAOA, MAP1LC3A, MAP1LC3B, MAP1S, MAP3K10, MAP3K12, MAP3K4-AS1,
MAP3K9-DT, MAP6D1, MAPKAPK5-AS1, MARCKSL1, MARS2, MAT2B, MATCAP2, MATN1-AS1, MATR3, MBD6, MBNL1-AS1, MBOAT4, MCAM, MCHR1, MCM3AP-AS1, MCRIP2, MDK, MDM2, MDS2, MED17, MED18, MED21, MED28, MED29, MEDAG,
MEF2D, MEIG1, MEIOC, MELTF-AS1, MEPCE, MESP2, METTL23, METTL5, MEX3A, MFF, MFSD11, MFSD12, MFSD2A, MGARP, MGC16275, MHENCR, MIB1, MICB, MIEF1, MIER3, MIF4GD-DT, MIMS2, MINCR, MIP, MIR1229,
MIR132, MIR137HG, MIR1538, MIR155HG, MIR17HG, MIR181A2HG, MIR1915, MIR1915HG, MIR193BHG, MIR199A1, MIR3154, MIR3188, MIR3189, MIR3190, MIR320A, MIR345, MIR34AHG, MIR3613, MIR3671, MIR3677HG, MIR378D2HG, MIR3912, MIR4422HG, MIR4449, MIR4453HG,
MIR4458HG, MIR4492, MIR4514, MIR4638, MIR4769, MIR5091, MIR762HG, MIS12, MISFA, MITD1, MKRN1, MLF1, MLF2, MLLT11, MMADHC, MMP11, MMP19, MNMIP1, MNT, MOAP1, MOB1B, MOB3C, MORC2, MOSPD1, MOSPD3,
MPHOSPH10, MPLKIP, MPP4, MPZ, MRFAP1, MRFAP1L1, MRGBP, MRI1, MRM2, MRM3, MRNIP-DT, MRPL10, MRPL18, MRPL2, MRPL20-AS1, MRPL27, MRPL28, MRPL32, MRPL44, MRPL47, MRPL49, MRPL50, MRPS15, MRPS18B, MRPS22,
MRPS31P5, MSANTD2-AS1, MSC, MSL1, MSL3, MT1X, MTA2, MTCH1, MTCO1P12, MTCO3P12, MTERF2, MTFMT, MTHFD2L, MTNAP1, MTND1P23, MTND2P28, MTND5P11, MTPAP, MTX3, MUC12, MUC12-AS1, MX1, MXD1, MXI1, MXRA8,
MYD88, MYL12-AS1, MYOM1, MYOSLID, MZF1-AS1, N4BP2L1, NAA30, NAA80, NACAD, NAGPA, NAMPT, NANOS3, NAPRT, NARF, NAT14, NBEAP2, NCBP2, NCBP2AS2, NCOA7, NDNF, NDRG4, NDUFA5, NDUFAF4, NDUFAF5, NDUFAF7,
NDUFB1, NDUFC1, NDUFV2-AS1, NECAP1, NECTIN4, NEFH, NEIL2, NEK8, NELFA, NEMP2-DT, NEU1, NEURL1, NEURL2, NEURL4, NEXN-AS1, NFE2, NFE2L1-DT, NFKB2, NFKBIB, NFKBIE, NFKBIZ, NFRKB, NFS1, NFYA, NFYB,
NGDN, NHLRC1, NIFK-AS1, NINJ1, NINJ2-AS1, NIPA1, NIPAL1, NIPSNAP3B, NKAP, NKAPD1, NKIRAS2, NKRF, NLE1, NLK, NLRP1, NLRP3, NMB, NME1, NME1-NME2, NME3, NMT2, NOA1, NOAZFP, NOB1, NOG,
NOL11, NOL3, NOL8, NOP10, NOP16, NOPCHAP1, NOTCH3, NOX5, NPAT, NPB, NPC2, NPIPB2, NPIPB5, NPL, NPR2, NPRL2, NPW, NR1H2, NR1H3, NR4A1, NR4A2, NRAS, NRBF2, NRIP3, NRSN2-AS1,
NSMF, NSUN5, NSUN7, NUDT11, NUDT19, NUP50, NUPR1, NUS1, NXF1, NYAP1, OASL, OAZ2, OCEL1, OCIAD2, ODAD1, ODAD3, ODC1, OGA, OGFOD2, OGFR, OGFRL1, OIP5-AS1, OSBPL9, OSER1, OSER1-DT,
OSGIN1, OSGIN2, OSTM1, OTUD1, OTUD3, OTULIN-DT, OVCH1-AS1, OXA1L, P2RY1, P3H4, P4HTM, PAG1, PAIP1, PAK1IP1, PALM3, PANK3, PAPOLG, PAQR3, PAQR5-DT, PARD6B, PATL2, PAXBP1, PAXIP1-DT, PBDC1, PBXIP1,
PCAT6, PCBP1-AS1, PCDHGC5, PCF11, PCGF1, PCGF3, PCMTD1, PCNA, PDCD2, PDCD2L, PDCD6IP-DT, PDE4B, PDGFA, PDGFA-DT, PDP1, PDPR2P, PDRG1, PDZK1, PELP1-DT, PER2, PES1, PEX6, PFDN4, PFDN6, PGBD2,
PGBD4, PGF, PGLS-DT, PGM2L1, PGRMC2, PHC2-AS1, PHF1, PHF10, PHF13, PHF21A, PHF23, PHF7, PHLDA3, PHLDB3, PHOSPHO2, PHPT1, PHYH, PHYKPL, PICART1, PIERCE2, PIGH, PIGP, PIK3IP1-DT, PIM1, PIM3,
PINLYP, PIP4K2C, PIP4P1, PIWIL4, PJVK, PKD1L2, PKIA, PKP3, PLA2G4A, PLA2G4C, PLAAT3, PLCD1, PLCD3, PLCD4, PLCH2, PLCXD2, PLD2, PLD6, PLEKHF2, PLEKHJ1, PLEKHN1, PLIN2, PLK2, PLPBP, PLPP2,
PLPPR2, PLRG1, PLTP, PMAIP1, PMEL, PMEPA1, PMPCA, PMPCB, PMS2, PMS2CL, PNISR, PNMA1, PNMA8A, PNN, PNP, PNPLA8, PNRC1, PNRC2, PODNL1, POLD4, POLG2, POLR1C, POLR1D, POLR1G, POLR2A,
POLR2B, POLR2H, POLR2K, POLR2M, POMC, POPDC1-AS1, PORCN, POU5F1, PPARGC1B, PPAT, PPID, PPIL6, PPM1A, PPM1D, PPME1, PPP1CB-DT, PPP1CC, PPP1R12C, PPP1R13L, PPP1R14A, PPP1R15A, PPP1R15B, PPP1R2, PPP1R26-AS1, PPP1R3B,
PPP1R3E, PPP1R9B, PPP2CA, PPP2CB, PPP2R2D, PPP2R5B, PPP3CA-DT, PPP4R1-AS1, PPP4R2, PPP4R3A, PPP6R1, PPT1, PPT2, PRAF2, PRANCR, PRCD, PRCP, PRDM1, PRDM4, PRDX1, PRKAB1, PRKAB2, PRKAR2A-AS1, PRKD2, PRMT3,
PRMT5, PRMT9, PROB1, PROCA1, PROCR, PRORSD1P, PRPF3, PRPF39, PRPH2, PRR14, PRR19, PRR3, PRRG2, PRRT1, PRSS27, PRSS3, PRSS35, PRX, PRXL2B, PRXL2C, PSKH1, PSMA2, PSMA3, PSMA3-AS1, PSMA4,
PSMA6, PSMB4, PSMB8, PSMC1, PSMC5, PSMC6, PSMD10, PSMD12, PSMD2, PSMD3, PSME2, PSMG3, PSMG3-AS1, PSORS1C1, PSPH, PSTK, PTCHD4, PTDSS2, PTGDS, PTGER2, PTGER4, PTGES, PTGR2, PTGS2, PTK6,
PTMAP5, PTP4A1, PTPN12, PTPN18, PTPRE, PTPRH, PTRH2, PTRHD1, PURA, PURG, PURPL, QARS1, QPCT, RAB11FIP4, RAB12, RAB14, RAB20, RAB22A, RAB24, RAB29, RAB2B, RAB33B-AS1, RAB34, RAB42, RAB4A-AS1,
RABGGTA, RACK1, RADX, RAMAC, RANBP3-DT, RANGRF, RAP2C, RAPGEF3, RASD1, RASD2, RASL12, RBAK, RBBP6, RBM15-AS1, RBM22, RBM24, RBM26-AS1, RBM27, RBM33-DT, RBM34, RBM4B, RBP1, RC3H1, RC3H2, RCBTB1,
RCC1, RCHY1, RCOR2, RDH10, RDH5, REEP2, REL, RELB, RELT, RENBP, RETREG2, RETREG3, RFK, RFTN2, RFX3, RFX3-DT, RFX5, RGL1, RGS14, RHBDD3, RHBDF2, RHEBL1, RHOB, RHOD, RHOF,
RILP, RILPL2, RIMOC1, RIN2, RINL, RINT1, RIOK2, RIPK2, RIPOR1, RIT1, RITA1, RLF, RLIG1, RMND1, RMND5A, RMP64, RN7SL111P, RN7SL521P, RN7SL546P, RNA5SP146, RNA5SP284, RNASEK, RNASEK-C17orf49, RND2, RNF103,
RNF113A, RNF114, RNF122, RNF139-DT, RNF145, RNF166, RNF167, RNF220, RNF227, RNF31, RNF32-DT, RNF38, RNF40, RNF41, RNF44, RNFT1, RNMT, RNPC3, RNPEP, RNU1-1, RNU1-27P, RNU1-39P, RNU1-82P, RNU2-11P, RNU4-1,
RNU4-2, RNU4ATAC, RNU5E-4P, RNU5F-1, RNU6-450P, RNU6-9, RNU6ATAC, RNVU1-15, RNVU1-21, RNVU1-22, RNVU1-6, RO60, ROMO1, RPAP2, RPF1, RPF2, RPF2P1, RPL10AP9, RPL10P16, RPL12, RPL13A, RPL13AP20, RPL13AP5, RPL13P12, RPL17-C18orf32,
RPL18AP6, RPL21P98, RPL23, RPL23AP42, RPL23AP51, RPL23AP79, RPL23P2, RPL24, RPL26L1-AS1, RPL26P27, RPL27, RPL27A, RPL27AP6, RPL34, RPL35A, RPL39, RPL3P2, RPL4, RPL6, RPL7L1, RPL7P1, RPL7P24, RPL7P9, RPL9P7, RPP14,
RPP25, RPP25L, RPS11, RPS15P2, RPS15P4, RPS19BP1, RPS2, RPS27A, RPS27AP12, RPS27L, RPS29, RPS2P20, RPS2P46, RPS3AP20, RPS4XP16, RPUSD2, RRAD, RRAGB, RRAGC, RRM2B, RRN3, RRN3P2, RRP1B, RSBN1, RSKR,
RSL1D1, RSL24D1, RSRP1, RTL5, RTN2, RTP4, RUNDC1, RUNDC3A, RUSC1, RUSC1-AS1, RUSC2, RWDD2A, RWDD3-DT, RXYLT1, S100A1, S100A13, S100A2, S100A5, S1PR1, SAC3D1, SACK1H, SAFB2, SALL1, SAMD9, SAMTOR,
SAP18, SARAF, SAT2, SAV1, SBDS, SBDSP1, SBNO1, SBNO1-AS1, SC5D, SCAMP1-AS1, SCAMP3, SCARF2, SCARNA21, SCARNA7, SCAT8, SCG5, SCML1, SCNN1D, SCO1, SCPEP1, SCYL1, SDAD1P1, SDCBP2, SDE2, SDF2,
SDHAF1, SDHAF4, SDHAP4, SDR39U1, SDSL, SEC14L2, SEC23A-AS1, SEC24B-AS1, SEC61A2, SEC61G-DT, SELENBP1, SELENOM, SELENOO, SELENOP, SELENOT, SEMA3B, SEMA4C, SEMA6C, SENCR, SEPHS2, SEPTIN5, SERINC1, SERPINB1, SERPINB10, SERPINB2,
SERPINB9, SERPINF1, SERPINI1, SERTAD1, SERTAD2, SERTAD3, SESN1, SESN2, SET, SETDB1, SETMAR, SEZ6L2, SF3B1, SFT2D3, SFXN3, SGTB, SH2B2, SH2D6, SH3BP1, SH3TC1, SHC4, SHFL, SHISA5, SHLD3, SIDT2,
SIGIRR, SIGLEC15, SIK1, SIKE1, SINHCAF, SIRAL1, SIRT1, SIRT6, SIX5, SKIDA1, SKIL, SLC12A7, SLC15A3, SLC16A1-AS1, SLC16A14, SLC16A4, SLC16A5, SLC16A6, SLC19A2, SLC1A3, SLC22A17, SLC23A3, SLC25A15, SLC25A19, SLC25A33,
SLC25A36, SLC25A45, SLC25A47, SLC25A5-AS1, SLC25A51, SLC27A3, SLC27A6, SLC29A3, SLC29A4, SLC2A11, SLC30A1, SLC31A2, SLC34A3, SLC35A4, SLC35E3, SLC35E4, SLC35F2, SLC35G2, SLC35H1, SLC39A1, SLC39A10, SLC39A6, SLC3A2, SLC41A1, SLC43A3,
SLC45A1, SLC46A3, SLC49A4, SLC4A11, SLC4A2, SLC50A1, SLC5A6, SLC60A2, SLC61A1, SLC66A1, SLC67A1, SLC67A2, SLC6A15, SLC71A1, SLC7A5, SLC7A5P1, SLC9A3-OT1, SLC9B1, SLC9B2, SLFN12, SLIRP, SLK, SLTM, SLU7, SMAD7,
SMARCAD1, SMC3, SMCR8, SMG1P1, SMG7-AS1, SMIM13, SMIM14-DT, SMIM15, SMIM19, SMIM26, SMIM29, SMIM3, SMNDC1, SMPDL3A, SNAI1, SNAPC2, SNAPC4, SNCG, SNHG1, SNHG10, SNHG11, SNHG15, SNHG16, SNHG19, SNHG20,
SNHG21, SNHG22, SNHG25, SNHG26, SNHG3, SNIP1, SNORA13, SNORA15, SNORA26, SNORA57, SNORD104, SNORD118, SNORD12C, SNORD13, SNORD35A, SNORD35B, SNORD36B, SNORD42B, SNORD54, SNORD59A, SNORD60, SNRK, SNRNP48, SNW1, SOCS2,
SOCS2-AS1, SOCS3-DT, SOCS4, SOHLH2, SON, SOWAHC, SOX12, SOX4, SPAAR, SPACA6, SPART-AS1, SPATA1, SPATA24, SPATA2L, SPEN, SPEN-AS1, SPESP1, SPINDOC, SPIRE2, SPNS1, SPOUT1, SPRED3, SPRING1, SPRTN, SPRYD7,
SPSB3, SQSTM1, SRA1, SRD5A1, SRD5A3, SREK1, SRF, SRP14, SRRD, SRRM2-AS1, SRRT, SS18L2, SSB, SSR2, SSR4, SST, ST6GALNAC2, STAG2-AS1, STAM-DT, STAMBPL1, STAP2, STARD10, STARD6, STAT3, STAT4-AS1,
STC1, STEAP1, STING1, STK32C, STK38L, STKLD1, STRA6, STRAP, STX1A, STX1B, STX5, STX5-DT, SUGCT, SUPT4H1, SUPT5H, SUPT7L, SURF2, SURF6, SUSD2, SYCE1L, SYDE2, SYF2, SYNPO, SYPL1P2, SYPL2,
SYT11, TAB2, TAB3, TADA1, TADA2B, TAF13, TAF1D, TAF4B, TAF7, TAF7L, TAF9B, TAMALIN, TAOK2, TAP1, TARDBP, TBC1D8-AS1, TBCC, TBCEL, TBPL1, TCEAL1, TCEAL4, TCEAL7, TCEAL9, TCF21, TCFL5,
TCIM, TCP1, TCP11L2, TDG, TDP2, TEKT5, TEN1, TEN1-CDK3, TENT4B, TENT5A, TEP1, TET3, TEX22, TFAM, TFAP2A, TFB2M, TFPI2, TGFB2, TGFB3, TGM2, TGS1, THAP10, THAP12, THAP2, THAP3
